ACTA2
Homo sapiens, Harmonizome dataset LINCS L1000 CMAP CRISPR Knockout Consensus Signatures

actin, alpha 2, smooth muscle, aorta. The protein encoded by this gene belongs to the actin family of proteins, which are highly conserved proteins that play a role in cell motility, structure and integrity. Alpha, beta and gamma actin isoforms have been identified, with alpha actins being a major constituent of the contractile apparatus, while beta and gamma actins are involved in the regulation of cell motility. This actin is an alpha actin that is found in skeletal muscle. Defects in this gene cause aortic aneurysm familial thoracic type 6. Multiple alternatively spliced variants, encoding the same protein, have been identified. [provided by RefSeq, Nov 2008] (NCBI Entrez Gene Database, 59)

Link: https://ncbi.nlm.nih.gov/gene/59
Set type: gene perturbation
Association: gene-gene associations by differential expression of gene A following perturbation of gene B
Measurement: gene expression by L1000 assay

Increased expression (249):
MT1E, FABP4, LCP1, MAGEA3, MT1H, MT1HL1, MT2A, MT1G, ADH1B, HSPA1A, MT1F, MT1X, IFI6, MDK, SFRP1, ISG15, G0S2, CLIC5, ADIPOQ, CD40, BST2, LGALS3BP, PDLIM4, LSM5, MYBPC1,
CAV1, MT1M, IFI44, TNNC1, AKAP12, NIBAN1, FHL1, SLC43A3, SYNM, HSPH1, CRYAB, AKR1B10, EGR2, KRT14, HBEGF, MYL2, CRABP1, MAGEA12, MME, FADS3, LGALS13, DKK1, FABP5, ALDH1A3, RELN,
XIC, RTN2, ID3, GOLM1, GPX3, NES, PLIN1, TM4SF4, TSPAN8, MX1, TNIP1, C7, IFI16, LYPD1, GCNT3, TFRC, CKM, IGF2BP3, MFAP5, TM4SF1, FGFR1, IFIT3, DES, LHFPL6, LGALS4,
EMP1, TFF2, GOLGA8A, ACTG2, ACSL4, MOXD1, HAND2-AS1, ANPEP, CSRP3, ADO, CXCL2, MYOT, TWIST1, IFI27, MIA, CIDEC, HOMER1, DMBT1, SULT1C2, CNTN1, POLR2D, SLN, EIF5A, SPINK1, IRS2,
APOB, KLHL41, SST, MYOM1, MYH2, SGCE, CLDN5, MGLL, IL17RB, PEG10, CCL20, MUC5AC, TPM3, ABHD3, CXCL8, COL14A1, ABCA8, ZNF232, HSPB7, CSRP1, MYH7, MFAP4, SAMD4A, SRPX, MYOZ2,
LYVE1, ATP1A2, ZBTB35, BCAT1, ACKR1, ATP2A1, ANXA3, IFI44L, PSMA7, CARD10, AK4, TNNC2, SMPX, IGFBP2, CASP2, EFEMP1, ALDH1A2, PCOLCE2, CYTL1, PPARG, MATN2, CAVIN3, RAMP1, MARCO, FBXL12,
NSG1, MICB, PIK3CD, MEIS2, GABRP, FMOD, ALB, MYO1B, ANO1, ELF1, TMEM100, NMU, MX2, OGN, DEFB1, UPP1, PFKFB3, IFIT1, RRAD, MFAP2, PCSK5, THBS1, SLIT2, C14orf132, POSTN,
NT5E, GNAS, PITX3, SEMA3G, LRP12, WSB1, MMP2, MAB21L2, TNNI1, HSD17B2, ARNT2, ALDOB, MYL1, EEF1A2, TTN, TFPI, PDLIM5, BMP2, SHCBP1, ADAM19, PCK1, HSPA8, TIMP2, CDH2, GRK5,
ATF3, LEP, IL6, IER2, MPDZ, RRAGD, UBE2E3, SP100, ASAP1, ITIH5, PARP12, GINS4, LY96, GPC3, DPT, PDE4DIP, FOXO1, ADAM12, VWF, TAGLN2, DMAC2L, PTGIS, PLEKHM1, DNAJB2, PLN,
EGR1, DDR2, ACTA1, SAMD9, OASL, FLNA, ERGIC2, KCTD12, BCAR3, AOC1, TGFBI, MEOX2, S100B, RBM22, RBMS1, DNAJA3, HEY1, ELF4, FABP1, JAG1, RGL1, TIMM22, AP1S2, MAGEA11

Decreased expression (249):
MAP7, S100A8, SERPINI1, MAP3K5, FGFR3, RHOB, CLU, AGR2, SLC27A2, NEBL, CA12, SLC14A1, HOPX, IKZF1, TCTA, PTPRD, LTF, TPD52L1, S100A9, CXCL9, RNASE6, RPS4Y1, GZMA, QPCT, MBOAT7,
AMACR, APOC1, CD14, PERP, ACSM3, PEX7, PHACTR2, LMO3, FCER1A, GZMB, LXN, NID2, VCAM1, DNAJC12, NTS, SCD, GUCY1A1, GALNT11, ERMP1, MYB, TOX3, MYCL, CST1, TSPAN12, SORL1,
PRKACB, RAB25, ACOT13, CST7, SH3YL1, KLRK1, TFF1, CD300A, CXADR, NME4, FAAH, RARRES1, IRF6, ESRP1, ENTPD3, GZMK, OPN3, BCL11A, SELENOP, CHKB, PCP4, WWOX, AUTS2, MNDA, DEGS1,
CD8A, GZMH, ADAM28, SLC15A2, SPINK2, COBL, ID4, BNIP3, AMH, CCL5, PPP3CA, MMP12, BASP1, SHTN1, MS4A6A, CD2, PDE4D, GJA1, RAD23B, CPB1, ATP8A1, DEPTOR, CYP39A1, FBXL5, PCSK1,
OLFM1, FCER1G, DACH1, AKR1B1, BLNK, PRF1, TARBP1, NOX1, FASN, BPHL, CCDC85B, BCLAF1, CDH1, MSMO1, PRUNE2, FAM13A, FAM117A, RAB40B, AGTR1, SOSTDC1, MLLT3, SLC5A6, TPSAB1, CNTNAP2, PCYOX1,
EXPH5, NFKBIE, CTSK, KIF1B, FYB1, PLAAT4, SLC17A3, ERBB3, CLDN4, BPGM, SYT1, EHF, CACNA2D2, CYFIP2, PLXNC1, CSTA, EPHA4, FAM149A, SH3BGRL, IGSF6, GRIA2, PCCA, SEMA4D, IMPA2, SSX2IP,
AKAP7, ACAT2, VLDLR, TARP, DLK1, EZR, ANXA6, YWHAH, RNASE2, PBX1, CCR2, PAIP2B, TTC39A, ARHGEF9, DDIT4, ITM2A, SELL, TOB1, FOXA1, RNF43, RCAN2, KCND3, CEACAM6, S100A12, PTP4A1,
SLC27A5, EPCAM, LDOC1, CEACAM5, CHST1, HBB, BSPRY, HLA-DRA, NKG7, ALAD, REPS2, GALNT14, MED13L, TSPYL1, GSTA4, HLA-DQA1, EAF2, NRGN, CAPN1, FPR1, WFDC1, BCL11B, CNPY3, SLC44A4, BBOX1,
ZBTB38, HSPB1, PITPNC1, COXFA4L2, DPM3, NUDT11, NCOA1, CD84, GNA14, RAPSN, SLC1A1, KRAS, BICRAL, CD9, ATP8B4, AHI1, CDS1, PLPP1, TULP4, CLCA2, ZNF204P, FUCA1, C1RL, ALOX5AP, ICA1,
ADCY1, CTBP2, NDRG2, ENPP4, HILPDA, CXCL10, SORBS2, RMND1, KDM5D, HLA-DPA1, COPS7A, SPON1, HSD17B8, SPINT2, BHLHE41, IGSF1, ABCB6, H2AC25, YPEL5, PIP, GPC1, RABGAP1L, TYROBP, FCGR3B
